# BD-74-LH52_0.1uM

Organism: Homo sapiens
Source: Harmonizome dataset NIBR DRUG-seq U2OS MoA Box Gene Expression Profiles
Set type: drug perturbation
Association: gene-drug perturbation associations by differential expression of gene following drug perturbation
Measurement: gene expression by RNA-seq

Dose=0.1uM, 1,1,1,3,3,3-Hexafluoropropan-2-yl 3-(1-phenylpyrazol-3-yl)azetidine-1-carboxylate targeting MGLL (Novartis, 137635585)

Increased expression (1):
- RPL36A-HNRNPH2 (RPL36A-HNRNPH2 readthrough)

Link: https://pubchem.ncbi.nlm.nih.gov/compound/137635585
